# LJP008 HEPG2 24H-AZ20-1.11

Organism: Homo sapiens
Source: Enrichr library LINCS L1000 Chem Pert
Set type: genes differentially expressed after treatment with a drug or compound
Resource: https://clue.io/

Up-regulated or higher (61):
ABCC3, AMIGO2, APOD, CA12, CBLB, CCN2, CLEC2B, COL1A2, CST1, DUSP1, DUSP6, EGR1, ELK3, F2RL1, FABP4, FGFR1, FOLR1, GASK1B, GLRX, GSTM3, IER3, IGFBP1, IL6ST, ITGA6, ITM2A,
LRP10, LRRC17, MAF, MAGEA3, MAGEA6, MAGED2, MAP1B, MEF2C, MVP, NPTX2, NT5E, PDK4, PEX11A, PHLDA1, PHLDA2, POSTN, RHOB, RPS27L, SDC4, SERPINE1, SGCB, SLC2A3, SMAD3, SPARC, SPATA20,
SQSTM1, SRC, SRPX, SULT1C2, TCEAL4, TFPI, TGFBR2, TM4SF1, TUBA1A, VGLL4, VIM

Down-regulated or lower (52):
ALOX5, ASCL1, ASS1, BIRC5, CCNA2, CDC25B, CDC45, CDC6, CEP55, CFB, COBLL1, F3, FEN1, FRY, GALNT3, HBB, HBD, HELLS, HLA-DQA1, IDI1, IGKC, KAZN, KLK11, LIMCH1, LTF,
MCAM, MCM10, MCM5, MELK, NUP85, PBK, PDLIM1, PHGDH, PXMP2, REG3A, RFC4, RHOBTB3, RRM2, S100A8, S100A9, SERPINF1, SKP2, SLC1A3, TARP, TCTN1, TFRC, TK1, TNS1, TOP2A, TRIM14,
TRIP13, VGLL1
